Organism: Homo sapiens
Source: Harmonizome dataset CMAP Signatures of Differentially Expressed Genes for Small Molecules
Set type: small molecule perturbation
Association: gene-small molecule associations by differential expression of gene following small molecule perturbation
Measurement: gene expression by microarray

Increased expression (99):
ADGRL2 ARHGEF17 ARVCF ATN1 BCAP29 BGN CACNB1 CACNG1 CAMK2B CAMP CCDC181 CCNP CCR3 CD52 CD6 CD7 CDHR2 CHAT CLCN7 COL1A1 COPE COX6A2 CSHL1 CST4 CYP2E1
DOK4 DSCR4 ELAC2 FGL2 FLT3LG FRY FSCN3 FZD1 GATA4 GGT1 GGTLC1 GPR17 GPR27 GRM8 GZMK HOXB3 IBSP IGHA1 IGL IL2RA IL33R INE1 IRF2BP1 ITIH5 KIF25-AS1
KLHL35 KRT31 KYNU LAMB4 LDB3 LILRB2 LOC392555 LOXL3 MAP7D3 MMP11 MNMIP1 MSMB NAG18 NUDT7 OR2H2 OSBP2 PAPPA PBX1 PCK1 PLA2G2A PLCH2 PLIN2 PRAF2 RAPGEFL1 RETREG1
RGS12 RIF1 RPS4Y1 SCARF1 SCN10A SELL SEMA6B SFTPB SH3BP1 SIX3 SLAMF7 SRD5A2 TBC1D30 TCL6 TMEM259 TOP3A TRANK1 TRIM3 TRMT1 TSC2 UGT2B15 UTS2 ZFHX3 ZNF750

Decreased expression (98):
- MPP3 (MAGUK p55 scaffold protein 3)
- TIPRL (TOR signaling pathway regulator)
- FBRS (fibrosin)
- PDP1 (pyruvate dehydrogenase phosphatase catalytic subunit 1)
- H1-3 (H1.3 linker histone, cluster member)
- H4C3 (H4 clustered histone 3)
- IKZF5 (IKAROS family zinc finger 5)
- TNFRSF12A (TNF receptor superfamily member 12A)
- GATC (glutamyl-tRNA amidotransferase subunit C)
- PLEKHA2 (pleckstrin homology domain containing A2)
- MAGOHB (mago homolog B, exon junction complex subunit)
- PPP1R9A (protein phosphatase 1 regulatory subunit 9A)
- METTL8 (methyltransferase 8, tRNA N3-cytidine)
- OPA3 (outer mitochondrial membrane lipid metabolism regulator OPA3)
- ANKRD36 (ankyrin repeat domain 36)
- C1R (complement C1r)
- MAP3K2 (mitogen-activated protein kinase kinase kinase 2)
- METTL16 (methyltransferase 16, RNA N6-adenosine)
- FER (FER tyrosine kinase)
- TMEM209 (transmembrane protein 209)
- FAM204A (family with sequence similarity 204 member A)
- DNAJC3 (DnaJ heat shock protein family (Hsp40) member C3)
- PSENEN (presenilin enhancer, gamma-secretase subunit)
- CEPT1 (choline/ethanolamine phosphotransferase 1)
- LHX6 (LIM homeobox 6)
- ZNF468 (zinc finger protein 468)
- RFX7 (regulatory factor X7)
- VASH2 (vasohibin 2)
- SMAD5 (SMAD family member 5)
- MTMR6 (myotubularin related protein 6)
- GJC1 (gap junction protein gamma 1)
- TAF13 (TATA-box binding protein associated factor 13)
- ZC3H4 (zinc finger CCCH-type containing 4)
- ZBTB10 (zinc finger and BTB domain containing 10)
- KIAA0319L (KIAA0319 like)
- RPS14P3 (ribosomal protein S14 pseudogene 3)
- NMB (neuromedin B)
- H1-4 (H1.4 linker histone, cluster member)
- LMNB1 (lamin B1)
- SARS2 (seryl-tRNA synthetase 2, mitochondrial)
- SMG1 (SMG1 nonsense mediated mRNA decay associated PI3K related kinase)
- ZNF551 (zinc finger protein 551)
- SDC3 (syndecan 3)
- LINC00597 (long independently transcribed non-coding RNA 597)
- TTF2 (transcription termination factor 2)
- CEP295 (centrosomal protein 295)
- A1CF (APOBEC1 complementation factor)
- KIRREL1 (kirre like nephrin family adhesion molecule 1)
- APOLD1 (apolipoprotein L domain containing 1)
- IFI6 (interferon alpha inducible protein 6)
- ACTR8 (actin related protein 8)
- STAG3L4 (STAG3 cohesin complex component like 4 (pseudogene))
- CYP27A1 (cytochrome P450 family 27 subfamily A member 1)
- ADAM15 (ADAM metallopeptidase domain 15)
- IFT22 (intraflagellar transport 22)
- EIF2S3 (eukaryotic translation initiation factor 2 subunit gamma)
- PMCH (pro-melanin concentrating hormone)
- SUZ12P1 (SUZ12 pseudogene 1)
- PRKAB2 (protein kinase AMP-activated non-catalytic subunit beta 2)
- ZNF273 (zinc finger protein 273)
- TEDC2 (tubulin epsilon and delta complex 2)
- STARD3 (StAR related lipid transfer domain containing 3)
- XYLT2 (xylosyltransferase 2)
- IFIT2 (interferon induced protein with tetratricopeptide repeats 2)
- TRABD (TraB domain containing)
- POLR2J2 (RNA polymerase II subunit J2)
- TM6SF1 (transmembrane 6 superfamily member 1)
- HERC6 (HECT and RLD domain containing E3 ubiquitin protein ligase family member 6)
- NFKBIL1 (NFKB inhibitor like 1)
- RASSF8 (Ras association domain family member 8)
- GPALPP1 (GPALPP motifs containing 1)
- PLEKHO1 (pleckstrin homology domain containing O1)
- DCAF13 (DDB1 and CUL4 associated factor 13)
- PGGT1B (protein geranylgeranyltransferase type I subunit beta)
- ELAVL2 (ELAV like RNA binding protein 2)
- NSMAF (neutral sphingomyelinase activation associated factor)
- TRPS1 (transcriptional repressor GATA binding 1)
- RBBP5 (RB binding protein 5, histone lysine methyltransferase complex subunit)
- APOL6 (apolipoprotein L6)
- SKI (SKI proto-oncogene)
- DDX6 (DEAD-box helicase 6)
- TAF15 (TATA-box binding protein associated factor 15)
- MIS18BP1 (MIS18 binding protein 1)
- GPATCH2L (G-patch domain containing 2 like)
- MIS12 (MIS12 kinetochore complex component)
- SPIN1 (spindlin 1)
- TH (tyrosine hydroxylase)
- NFIX (nuclear factor I X)
- CIRSR (corepressor of RBPJ and splicing regulator)
- PERP (p53 apoptosis effector related to PMP22)
- DCBLD2 (discoidin, CUB and LCCL domain containing 2)
- DEPDC1 (DEP domain containing 1)
- P2RX4 (purinergic receptor P2X 4)
- ENTPD5 (ectonucleoside triphosphate diphosphohydrolase 5)
- PID1 (phosphotyrosine interaction domain containing 1)
- ASB13 (ankyrin repeat and SOCS box containing 13)
- RIT1 (Ras like without CAAX 1)
- ZNF385D (zinc finger protein 385D)

Gene list: meclofenoxate-4268
